Organism: Homo sapiens
Source: Enrichr library LINCS L1000 Chem Pert
Set type: genes differentially expressed after treatment with a drug or compound
Resource: https://clue.io/

Up-regulated or higher (37):
DLGAP5, IGF2BP3, NEFH, TENT5A, LIMCH1, CHI3L1, ZIC1, CELF2, CKS2, COL2A1, PTGDS, ID1, HMGB3, BIRC5, KPNA2, TSC22D3, LGALS1, ADRB2, SLC38A6, FGG, TACC2, ROBO1, MMP12, DKK1, YKT6,
PLK1, CDC25B, AOC1, DNAJA1, NOTCH1, QPRT, SIX1, MYBL1, FGA, TRPS1, AURKA, KIF14

Down-regulated or lower (34):
- GRWD1 (glutamate rich WD repeat containing 1)
- ABCC3 (ATP binding cassette subfamily C member 3)
- CRYBG1 (crystallin beta-gamma domain containing 1)
- CNN1 (calponin 1)
- SLC2A3 (solute carrier family 2 member 3)
- KDM5D (lysine demethylase 5D)
- UBE2A (ubiquitin conjugating enzyme E2 A)
- DES (desmin)
- COQ8A (coenzyme Q8A)
- LY6E (lymphocyte antigen 6 family member E)
- GSAP (gamma-secretase activating protein)
- GSTA1 (glutathione S-transferase alpha 1)
- FHL1 (four and a half LIM domains 1)
- NAMPT (nicotinamide phosphoribosyltransferase)
- TCN1 (transcobalamin 1)
- ME2 (malic enzyme 2)
- TNFAIP6 (TNF alpha induced protein 6)
- HSD17B11 (hydroxysteroid 17-beta dehydrogenase 11)
- CD200 (CD200 molecule)
- RTN1 (reticulon 1)
- ADCY1 (adenylate cyclase 1)
- TMEM243 (transmembrane protein 243)
- BEX4 (brain expressed X-linked 4)
- SYNM (synemin)
- VCAM1 (vascular cell adhesion molecule 1)
- MYC (MYC proto-oncogene, bHLH transcription factor)
- PPP1R3C (protein phosphatase 1 regulatory subunit 3C)
- APOD (apolipoprotein D)
- WNT5A (Wnt family member 5A)
- RGS5 (regulator of G protein signaling 5)
- THBS2 (thrombospondin 2)
- CD24 (CD24 molecule)
- ACTG2 (actin gamma 2, smooth muscle)
- TACSTD2 (tumor associated calcium signal transducer 2)

Set: LJP008 HCC515 24H-GSK-461364-0.37
